Organism: Homo sapiens
Source: Enrichr library Sciplex Drug Perturbation Signatures 2025
Set type: genes differentially expressed after treatment with a drug or compound
Resource: https://jaspar.elixir.no/

Up-regulated or higher (499):
AAGAB, ABHD12, ABHD18, ACADVL, ACTR2, ADAMTS19, ADIPOR2, AEBP2, AGPAT3, AK2, AKAP1, AKAP9, AKT1, ALCAM, ALDH3A2, ANKFY1, ANKIB1, ANKRD26, AP2A2, APP, ARFGEF3, ARHGAP26, ARHGAP5, ARHGEF12, ARHGEF3,
ARID2, ARID3A, ARL3, ARRB1, ARRDC1, ASAP2, ATAD2B, ATF7IP, ATL2, ATL3, ATOSA, ATP1A4, ATP1B1, ATP5F1E, ATP5MF, ATP6V1H, ATRX, BAZ1B, BCAR1, BCAS3, BCAS4, BFAR, BIRC6, BLTP1, BLVRB,
BRD3, BRWD1, CA12, CA2, CAMK1D, CAMK2D, CAMTA1, CAPN8, CCND1, CCSER2, CD63, CDC42BPA, CDC42BPB, CDKAL1, CDV3, CELF1, CENPE, CENPP, CEP192, CERT1, CHCHD3, CHLSN, CHORDC1, CLSTN2, CLTC,
CMIP, CMTM8, CNOT6, COG5, COG7, COL4A5, COP1, COPA, COPG1, CPSF6, CREBBP, CRK, CSNK1A1, CSPP1, CTBP2, CTCF, CTNNA1, CTNNA3, CTNND2, CUEDC1, CUL2, CWC27, DCBLD2, DCPH1, DCTN2,
DCXR, DDAH1, DFFA, DHCR7, DHDDS, DHX30, DIP2B, DIP2C, DLG1, DLGAP3, DNAJC1, DNAJC13, DNM1, DNMBP, DRAM1, DSPP, DTNA, DTWD2, DUSP4, DYRK1A, ECE1, EDC3, EEF1A2, EEIG1, EIF3A,
EIF4G1, EIF4G3, ELOF1, EPS15, EPS15L1, ERBB4, ERH, ERMP1, ESR1, ESYT2, EXD2, EXOC6B, EXOSC6, EXT1, FAF2, FAM120A, FAM120AOS, FAU, FBP1, FBXO42, FBXW11, FDPS, FLNA, FLNB, FMNL2,
FNBP1, FRMD4A, FRMD5, FUCA2, FUT8, G2E3, GAB2, GALNT6, GATA3, GBE1, GCC2, GDE1, GIGYF2, GIPC1, GLCCI1, GLG1, GLI3, GLRA3, GNAS, GNB1, GNGT1, GOLGA4, GPC6, GPR137C, GPS2,
GREB1, GREB1L, GRIK5, GSK3B, GSTM3, GULP1, H4C3, HACD2, HADHA, HDAC4, HEBP2, HELZ, HERC1, HERC2, HM13, HMGB1, HS6ST3, HSCB, HSP90AA1, HSPA4, HSPB1, HSPD1, HSPH1, IARS2, IFT43,
INPP4B, IRAK1, ITGB5, ITSN2, JAK1, KATNIP, KAZN, KCNK2, KDELR1, KDM2A, KIAA0513, KIDINS220, KIF13A, KIF18B, KIF22, KMT2C, KPNA3, KPNB1, KRT18, KRT8, KTN1, LARP1, LDLRAD4, LEO1, LGALS12,
LIMS1, LIN52, LLGL2, LOC112694756, LOXL2, LRBA, LRRC58, LTBP1, MACF1, MACO1, MACROD2, MAD1L1, MAGI3, MAN1B1, MAP2K2, MAP3K1, MAP3K2, MAP3K3, MARCKS, MAST2, MAVS, MBNL2, MBOAT1, MCM7, MDGA2,
MECP2, MED13, MED14, MEF2A, METTL16, MKI67, MROH1, MRPL41, MRPS11, MSI2, MTUS1, MYBL1, MYCBP2, MYOF, N4BP3, NBPF15, NCAM2, NCOA1, NCOR2, NDUFS1, NEDD4, NEMF, NIPBL, NLN, NMD3,
NMRAL1, NOTCH3, NPAS3, NPEPPS, NQO1, NR2F2, NR6A1, NRG3, NRIP1, NSD1, NSMCE2, NSRP1, NUCKS1, NUP133, NUP210L, NXNL2, OPHN1, PACS1, PAFAH1B3, PARD6B, PATJ, PCGF3, PDE4D, PDIA3, PDS5A,
PDS5B, PDZRN3, PEBP1, PEDS1, PGR, PHF2, PHLDB3, PHLPP1, PICALM, PIK3C2A, PIK3R4, PKM, PLCB4, PLEKHA7, PLOD2, PLXDC2, PLXNA3, PMEPA1, POLR2B, PPFIA1, PPIB, PPM1H, PPP2R5C, PPP3CA, PPP3CB,
PRAG1, PRDX1, PRKAR1A, PRKDC, PRRC2B, PRXL2A, PSD3, PSME4, PTEN, PTK2, PTMA, PTMS, PTPN12, PTPN13, PTPRA, PTPRK, QKI, R3HDM1, R3HDM2, RAB3GAP1, RAB7A, RABEP1, RABGAP1, RAI1, RANBP2,
RAPH1, RBM14-RBM4, RBM15, RBM4B, RBM6, RELL1, REXO5, RFX3, RGS6, RHPN2, RMND1, RMND5B, RNASE12, RNF115, RNF121, RNF216, RNPS1, ROCK2, RPL27A, RPL3, RPL36AL, RPL8, RPS6KB1, RRM1, RUNX1,
SARS2, SBNO1, SCAF11, SCUBE2, SEC24B, SEC24D, SEC62, SECISBP2, SELENOS, SERINC3, SET, SFXN2, SH3BGRL, SHANK2, SHTN1, SIPA1L1, SKA2, SLC12A2, SLC25A17, SLC25A2, SLC35E1, SLC37A1, SLC38A10, SLC38A9, SLC39A11,
SLC7A6, SMARCC1, SMC5, SMG6, SMYD2, SOD2, SOS1, SPIDR, SPIRE1, SPRED2, SPTSSB, SQSTM1, SREBF2, SREK1, SSH1, ST3GAL1, ST6GALNAC2, STC2, STK24, STK4, STRN3, SUCLG2, SUFU, SUPT3H, TACC1,
TAF15, TAF7, TANC2, TAOK1, TBC1D22A, TBC1D23, TBCE, TBL1XR1, TBX2, TET2, TGFB2, THOC2, THSD4, TK1, TKT, TMED3, TMEM117, TMEM135, TMF1, TMPO, TMPRSS4, TMTC2, TNPO3, TNRC18, TNRC6C,
TOGARAM1, TOM1L2, TOP2B, TP53, TPD52, TRIM28, TRIM33, TRIO, TRPC4AP, TRPS1, TSC1, TSPAN14, TSPAN15, TUBA1B, TUBD1, UBE2K, UBE3A, UBL4A, UBN1, UBQLN1, UBR3, UGDH, USP34, VAV2, VCP,
VTA1, VWA8, WAC, WASF2, WASHC4, WWOX, XBP1, YARS1, YTHDF1, ZBTB7A, ZFP36L1, ZFP36L2, ZFR, ZFYVE16, ZHX3, ZKSCAN1, ZMAT4, ZMYND8, ZNF106, ZNF277, ZNF518A, ZNF609, ZNF638, ZSWIM6

Down-regulated or lower (499):
ABHD2 ABR ABTB2 ACTG1 ACTN4 ADAR ADD1 ADGRG6 ADNP AGO3 AGR2 AHCTF1 AHCYL2 AHNAK ANGEL1 ANK3 ANKRD11 AOPEP APBB2 APOD APPBP2 ARCN1 AREG ARFGEF1 ARFIP1
ARID1A ARID1B ARID4B ARL15 ARPC2 ARSG ASAP1 ATG10 ATOX1 ATP13A3 ATP2B4 ATP2C2 ATP6V0E1 ATP9A ATRAID ATXN1 ATXN2 ATXN7 ATXN7L1 BAZ1A BAZ2A BCAS2 BCL2 BCL2L11 BIN3
BMP7 BOD1L1 BRAF BRI3BP BRIP1 BST2 BTN3A3 CACUL1 CADM1 CALCR CANX CAPNS1 CBFA2T3 CDC123 CDK12 CDK13 CDK19 CDYL CENPB CHD1 CHN1 CLIC4 CLSPN CLU CMC2
CMTM4 COBLL1 COMMD1 COMT COPB1 COPG2 COX6C COX8A CREB1 CREB3L2 CSNK2A2 CST3 CSTPP1 CTPS2 CTTN CYB561 CYBA CYRIB DAD1 DAPK3 DCAF4 DDR1 DDX55 DDX6 DHCR24
DHX57 DIAPH3 DIDO1 DLG5 DNAAF9 DNAJB14 DPH6 DPM1 DSCAM EEIG2 EIF2AK2 EIF3D EIF4EBP2 ELAPOR1 ELK4 ELOVL6 EMC3 ENOSF1 ENPP1 ENSA ERCC1 ETF1 EVL FAF1 FAM120B
FAM13B FAM177A1 FBXL20 FBXO11 FBXW4 FBXW7 FCHSD2 FGF12 FGGY FKBP3 FLAD1 FMN1 FNBP4 FOXA1 FOXK1 FOXN2 FOXO3 FOXP1 FRAS1 FUBP3 GABPB2 GDI2 GFRA1 GNAI2 GNAQ
GNB2 GPATCH2 GPATCH8 GPHN GTF3C1 H3-3B HADHB HDAC8 HEATR1 HERC6 HIBADH HID1 HIP1 HIVEP1 HIVEP3 HLCS HMCN1 HNRNPA2B1 HNRNPC HNRNPD HNRNPR HP1BP3 HS3ST3A1 HSF1 HSP90B1
ICA1 IDH2 IFI27 IFI6 IFITM3 IGF1R INIP INSIG1 INVS ISG15 ITFG1 ITGAV ITGB1 ITGB4 ITPRID2 JARID2 JMJD1C JPT1 JPT2 KAT6B KCNK6 KDELR2 KDM4B KDM4C KIAA1671
KIF5B KMT2D KMT2E KPNA1 KYNU LAPTM4A LARGE1 LDHA LDLR LGALS3BP LITAF LPCAT1 LRCH1 LRCH3 LRP10 LRP1B LRRFIP1 LTAP1 MACC1 MAML3 MAP2K4 MAPK6 MAPKAP1 MARCHF6 MARCKSL1
MBTD1 MCCC2 MED13L MIER1 MLF2 MMADHC MON2 MORF4L1 MPP7 MRPL13 MTDH MYADM MYO5A MYO6 MZT2B NAA16 NAA50 NAV2 NCKAP5 NCOA2 NCOA3 NCOA5 NCOA6 NCOR1 NDUFAF6
NEBL NECAB1 NECTIN2 NEO1 NFATC2 NHERF1 NHSL3 NIPSNAP1 NLK NOS1AP NT5C2 NUBPL NUCB2 NUMA1 NUP98 OAS3 OGA ORAI2 OSBPL2 OSGIN2 PAPSS2 PARD3 PARN PARP14 PARP4
PARP9 PAWR PBX3 PCED1B PCLO PCNX2 PDXK PFKFB3 PHC3 PHF21A PI4KA PIK3CB PIP4K2A PIP5K1A PITPNA PLCB1 PLEC PLK2 PLOD1 PLSCR1 PNISR PNKP POLK POLR1A POLR2A
PPHLN1 PPP1R10 PPP2R3C PPP6R3 PRDX5 PRICKLE2 PRKAR2A PRKCE PRLR PRPF3 PRR11 PRRC2A PRRC2C PSEN1 PSMC5 PTTG1IP PUS7 RAB10 RAB22A RAB31 RAB3GAP2 RAB40C RAB5A RACK1 RAD21
RAD23A RAD51B RAP1B RARS2 RASA2 RASGRP1 RB1 RBL2 RBM10 RCOR1 REV3L RNF149 RNF168 RNF24 RNGTT ROCK1 RPL12 RPL13A RPL15 RPL18 RPL21 RPL28 RPL29 RPL30 RPL35A
RPL37A RPL38 RPL4 RPL9 RPLP0 RPLP1 RPLP2 RPN2 RPS10 RPS12 RPS18 RPS19 RPS2 RPS21 RPS27A RPS29 RPS3 RPS6 RREB1 RRM2 RRP36 RSF1 RSL1D1 RTN3 RTN4RL1
S100A10 SACK1B SAP130 SASH1 SDK1 SEMA3B SEMA3C SENP7 SEPTIN6 SEPTIN9 SERPINA3 SETD3 SETX SF3B2 SGMS1 SIDT1 SIL1 SIN3A SINHCAF SLC24A3 SLC25A3 SLC38A1 SLC39A6 SLC6A4 SLC9A2
SMARCC2 SMIM14 SMIM7 SND1 SNX4 SPTAN1 SPTLC2 SRMS SRP54 SSR1 SSR3 SSR4 ST8SIA4 STAT1 STC1 STIP1 STK11 STMN1 STRBP STX6 STXBP5 SULF1 SULF2 SUMF2 SUPT16H
SVIL SYCP2 SYNE2 SYTL2 TAF4B TAPBP TASP1 TCF7L2 TENM3 TFDP2 TFF1 THOC7 THRB TLK2 TMBIM6 TMEM120B TMEM150C TMEM164 TMEM178B TMSB10 TOMM20 TOP1 TPI1 TPM4 TRAP1
TRIM25 TRIM27 TRIP11 TRPM7 TSEN2 TTC27 TTPAL TUBB4B TUG1 TUT7 TXNIP U2SURP UBA52 UBC UBE2B UBE2D2 UBE2E2 UBR2 UBXN7 UPF2 UQCR10 USP1 USP32 VAPB VCL
VPS13A VPS13D VPS53 VRK1 VSIG10 WRN WWC1 XPO6 XRCC3 XRCC5 YWHAE YWHAZ YY1AP1 ZBTB35 ZCCHC17 ZCCHC7 ZDHHC12 ZER1 ZMYM2 ZMYND11 ZNF146 ZNF212 ZNF791 ZNFX1

Set: MCF7 GLESATINIB(MGCD265) 1ΜM 24H
